Silenced gene: CYB5R2
Species: Homo sapiens
Database: CM4AI KOLF21J CRISPRi Gene Perturbation Atlas, Harmonizome

Up-regulated genes (218):
A4GALT, AANAT, AASS, ACE2, ADAMTSL4, ADGRE3, ADRB1, AGR2, AGTR1, AKNAD1, ALDH3A1, AMBP, AMIGO3, ANAPC7, ANKRD2, ANKRD22, ANKS3, ANXA9, APOL6, AQP3, ASB9, ATG101, ATOH1, B3GAT1, BAHCC1,
BASP1, BIN2, BSPH1, C2CD4A, C2orf66, C4orf51, CACNG2, CAPNS1, CBLIF, CCDC187, CCN6, CD22, CD8B, CDC20B, CDK16, CHI3L2, CHRD, CHRM5, COL2A1, COMMD4, CPSF4L, CSF1R, CST1, CTSW, CYP26C1,
DBH, DCT, DDX4, DEPP1, DERPC, DNAAF6, EOMES, EPPIN, FADS1, FAM220A, FAM25A, FAM90A26, FBXO31, FBXO40, FBXO42, FCRLB, FGD4, FGF19, FIP1L1, FUT3, G6PC1, GBA3, GDF10, GKAP1, GLT6D1,
GOLGA8H, GPATCH11, GPKOW, GPN1, GPX3, GRB10, GSTM5, HCST, HECTD4, HHIPL1, HNF1A, HOXB3, HSPB9, HSPG2, IFIT2, IMPG2, INHBA, IP6K3, ITPKA, KANK4, KCNE2, KCNJ9, KCNK4, KLK15, KLK2,
LBP, LBR, LCN9, LHX2, LIPK, LOC107986837, LOC122455340, LOC124906010, LRRC14B, LRRC24, LRRC38, LY6G5C, MAP3K19, MBLAC1, MBOAT4, MED31, MEPE, MINAR2, MINDY2, MMRN1, MPDZ, MPIG6B, MSX2, MT1A, MUC20,
MYEOV, NMNAT2, NPIPA5, NTF4, NUS1, OPALIN, OR11A1, OR11G2, OR2L2, OSR2, OTP, P2RX3, PCDHB10, PCDHGA12, PDK4, PDYN, PFKFB3, PGAM4, PGPEP1, PHLDB3, PHOSPHO1, PIK3CG, PITX2, PIWIL3, PLIN1,
PNMA6F, POMK, PPP1R14D, PRB1, PRKD1, PRR4, PRSS55, PSG3, PSMB8, PTH, RALGPS1, RAPSN, RFPL3, RGN, RIPPLY3, RLBP1, RNF216, ROPN1B, RSPH4A, SCN8A, SGCZ, SHCBP1L, SHISA6, SIAH2, SLC26A1,
SLC60A2, SLCO1B3, SLFN14, SP9, SPI1, SSB, SSTR1, STARD3, STK26, SVOP, SWT1, SYF2, SYT15, TEX101, THPO, THSD8, THTPA, TMEM170B, TMEM204, TMEM235, TMEM38A, TMLHE, TNFRSF19, TPCN2, TPSAB1,
TREH, TRIM39, TRIM55, TSPAN32, TTC5, TTLL13, TUBB1, TXLNB, UBA7, UBAC2, VCAM1, VN1R1, VPS39, WDR64, WNT9B, YTHDC1, ZDHHC9, ZNF704
